Organism: Mus musculus
Source: Enrichr library RNAseq Automatic GEO Signatures Mouse
Set type: genes differentially expressed between conditions of a GEO RNA-seq study

Up-regulated or higher (250):
Slc40a1, Sox21, Zscan4d, Mreg, Calcoco2, Zscan4a, Styxl2, Morc1, Plcd1, Map7d2, Epop, Gm45038, Alyreffm14, Slc38a4, Ly6a, Gss, GM21293, Porcn, Sox2, Hat1, Cul4b, Nanog, Wnk3, Gm17132, Zfp42,
Smarcad1, CAAA01093181.2, Cnn2, Fam25a, Sema3e, Rfc5, Arl14epl, Helz, Eif1ad3, Dusp4, Col5a1, H3f3b, Socs2, Prdm14, Dhx8, Sod2, Eif2s2, Gpx4, Eif1ad8, Alyreffm16, Aqp3, Esrp1, Fam117a, Tst, Cd276,
Kat7, Cds1, Gldc, Mpp1, Zfp296, Tns3, Psme3, Lrrc34, Ubald2, Cluh, Mfsd12, Pdxdc1, Gstp2, AC132444.6, Dmrtc1c1, AU015836, Nfatc2ip, Pdpk1, Arhgef26, Ctbp2, Csrnp1, Dppa2, Tmem72, Zscan4f, Zscan4c,
Gm8038, Srxn1, Fig4, Ncoa3, Col9a2, Klf8, Otud1, Myof, Itgb3, Nabp1, Srgap3, Uba1, Vcl, Nrk, Pigl, Gm16478, Aard, Septin1, Pik3cb, Sptbn2, Avpi1, Zmym3, Hs6st1, Atp6v1e1, Prps1,
Dcdc2c, Klf2, Fgfbp1, Gm17067, Gm17131, Tcl1, Lmtk2, Pgm1, Adgre5, Brca1, Inpp5d, Msn, Atg2a, Klhl13, Tex2, Zc3hav1, Dppa3, Lgals1, H2-M5, Dsp, Dtx1, Phf11d, Arid5b, GM21750, Alyreffm13,
Notum, Pnma5, Eif4a3l1, Mageb16, Gm42927, H1f0, Mobp, Fbxo15, Phf3, Fancm, Sms, Larp1, Eif2s3x, Aif1l, Sox15, Eif1ad13, Tnfrsf22, Dppa5a, Slc23a2, H2-T13, Patl2, Etnk1, St8sia1, Pim1, Etv5,
Etv4, Ulk1, Rlim, Urgcp, Epn2, Bptf, Zscan4e, Kdm5b, Tbc1d13, Tfcp2l1, Tjp2, Usp9x, Ppdpf, Lgals3, Tet2, Prkcq, Mlx, Cdc42ep4, Lig3, Mylpf, S100a6, Dhtkd1, Ccne1, Eif1ad10, Hmgn5,
Dmrtc1c2, Nrp2, Tcstv2b, Tomm34, Grhl2, Grb2, Rnasek, Sik1, Sorl1, Chmp4c, AU018091, Tfap2c, Septin11, Tuba3a, Slc25a5, Arhgap42, Erbb3, Ass1, Lrrc15, Psmd11, Nbr1, Gnl3l, Cldn4, Huwe1, GM21897,
Grn, Tex19.1, Adam19, Plekhg5, Ceacam1, Eif1ad6, GM21962, Pecam1, Ifitm1, Gm15459, Gm42785, Ticrr, Ralgds, Plekhg1, G6pdx, Ppp2r2c, Tmsb4x, Esrrb, Zbtb10, Parm1, Mybbp1a, Ctr9, Alyreffm17, Xbp1, Gstp1,
Foxo4, Fmr1nb, Fgd1, Manba, Gm42669, mt-Nd2, Tbx3, Amt, Tmem92, Ngfr, Cyct, Eif1ad7, Bcl2l11, Baz2a, Alyreffm15, Elf4, Phf19, Ttyh2, Chst10, Nudt4, Tdh, Acot9, Nup62cl, Mov10, Alg13

Down-regulated or lower (250):
A2m, Aars1, Abcb6, AC152063.15, Adarb2, Adgrl2, Agrn, Ajuba, Akr1e1, Aldoa, Aldoc, Amfr, Amotl2, Ankrd10, Ankrd37, Anp32a, Anp32b, Anxa2, Arl4a, Atf4, Atf5, Atp1b2, Bahcc1, Bhlhe40, Bhlhe41,
Bnip3, Bsg, Ca14, Ca4, Cachd1, Cbx6, Ccnd1, Ccnd2, Ccng2, Ccnl2, Cd24a, Cd59b, Cdc20, Cdh2, Cdk2ap1, Cdk6, Cdkn1b, Chac1, Chkb, Cisd2, Clic1, Cntfr, Col4a1, Col4a2, Colgalt1,
Cox6b2, Coxfa4l2, Cpe, Crabp1, Crabp2, Cracd, Cth, Ctsl, Cubn, Cuedc2, Cyb5r1, Cyp51, Dbn1, Ddit4, Dnmt3a, Dtx3, Dusp6, Efnb2, Egln1, Egln3, Elob, Emb, Eno1, Eno1b, Ero1a,
Fam162a, Fam193b, Fat1, Fgf15, Fgfr1, Fkbp10, Fkbp9, Fndc4, Fstl1, Fzd2, G2e3, Gars1, Gbe1, Gja1, Gm10182, Gm29216, Gm8113, Gnas, Golm1, Gpat4, Gpi1, Gpt2, Grb10, Grcc10, Gtf2i,
Gys1, Has2, Hdgf, Hes1, Hes6, Hk2, Hmga1, Hmgn2, Hmox1, Hnrnpa1, Hnrnph3, Hsd17b11, Iah1, Iars1, Id2, Ifi30, Igdcc4, Igfbp2, Irf2bp2, Irf2bpl, Itfg1, Itgb5, Ivns1abp, Kbtbd11, Kdm2b,
Kif1a, Klhdc2, Klhl26, Lamb1, Ldha, Lefty1, Lefty2, Lgmn, Lin28a, Loxl2, Lrfn4, Lrp1, Lrp2, Man2b1, Marcks, Maz, Mdk, Mef2b, Meis2, Mest, Miip, Mmp11, Mmp14, Msantd3, Msi1,
Msmo1, Mt2, Mthfd1l, Mthfd2, Mycl, Nacc1, Ndrg1, Nfatc4, Notch3, Nptxr, Nrep, Nudt3, P4ha1, Pax6, Pck2, Pea15a, Pfkfb3, Pfkl, Pgk1, Pgm2, Phgdh, Pim2, Pitx2, Pkdcc, Pkm,
Plod2, Plxnb1, Prdx2, Prom1, Prph, Prtg, Psat1, Psip1, Ptbp2, Ptgfrn, Ptk7, Lars1, Pxdn, Rbpms, Rcbtb2, Repin1, Rnf169, Rnps1, Rpgrip1, Rps2-ps10, Rragd, Rsrp1, Sall2, Sdc4, Serpine2,
Serpinh1, Sfrp1, Sfrp2, Shmt2, Skida1, Slc16a3, Slc20a2, Slc2a1, Slc38a6, Slc3a2, Slc7a5, Slc9a5, Smad1, Smyd2, Soat1, Sox1, Sox11, Sox4, Sparc, Spats2, Spint2, Srek1, Srgn, Ssbp3, Stc2,
Sulf1, Tcf25, Tenm4, Thbs3, Tpi1, Tpm4, Trib3, Trim35, Tubb5, Txnip, U2af1, Ube2r2, Ubr7, Uck2, Usp11, Vegfa, Vim, Vldlr, Vrtn, Wiz, Wls, Yars1, Zbed3, Zfp36l1, Zmynd11

Gene list: Tnfaip2 Exoc3 Driven Organ GSE134302 1
Study: GSE134302
